# Cdh1 KO mouse GSE48131 sample 2982

Organism: Mus musculus
Source: Enrichr library Gene Perturbations from GEO
Set type: genes differentially expressed after knockdown, knockout, mutation or overexpression of the named gene
Resource: http://www.ncbi.nlm.nih.gov/geo/

Up-regulated or higher (384):
2200002D01Rik, 2810407A14Rik, 4930455G09Rik, 9130230L23Rik, 9430030N17Rik, 9930105H17Rik, Abcb1b, Adam33, Adamts4, Adss1, AI607873, AI854703, Akr1b7, Akr1c18, Alas2, Ambp, Angptl8, Ankrd22, Ankrd37, Anxa8, Aoc1, Apobr, Apol7a, Apol9a, Apol9b,
Aqp5, Aqp8, Arg1, Arl11, Arl5a, Art4, Aspg, Asprv1, Atf3, Atg9b, BC021614, Bcl2a1b, Bhlhe40, Bnip5, C230098O21Rik, C3, C4b, Ca4, Cadm1, Camk2b, Capn5, Ccdc198, Ccdc3, Ccl12, Ccl3,
Ccl7, Ccl9, Ccn1, Cd300ld, Cd72, Cda, Cdkn1a, Cdkn2b, Cds1, Ceacam1, Cfb, Cfd, Cfi, Chchd10, Chi3l1, Chp1, Chrnb1, Chst8, Cideb, Ckmt1, CLCA4, Clcn7, Cldn4, Clec4d, Cnfn,
Col8a1, Cops8, Coxfa4l3, Crct1, Crlf1, Csrp1, Ctsc, Ctsl, Cuzd1, Cxadr, Cxcl1, Cxcl16, Cyp2s1, Cysltr1, D630011A20Rik, Depp1, Dhcr24, Dio3, Dleu2, Dmbt1, Dmkn, Dnase1l2, Dpep1, Dusp5, Edn1,
Elapor1, Ercc5, F11r, Fabp3, Fam110c, Fam180a, Fam25a, Fam3b, Fam3d, Fcer1g, Fcgr1, Fcgr4, Fcmr, Fcna, Ffar4, Folr1, Foxl3, Foxq1, Fxyd6, Fzd10, Gabrp, Galnt16, Gdf15, Ghrh, Gjb2,
Gjb4, Gjb6, Glipr1, Gm14137, Gm8615, Gm94, Gm9926, Gpd1, Gpnmb, Gpr176, Gpr88, Gprc5a, Gpx3, Gria1, Guca2b, H2-Aa, H2-Eb1, H2-K1, H2-Ob, H2-Q6, H2-Q7, H2-Q8, H2-T23, Hba-a1, Hbb-bs,
Hbb-bt, Hcar2, Hgfac, Hmox1, Hoxc9, Hpgds, Hsd11b1, Hsd17b11, Hsd17b2, Icam1, Ier3, Ifi27l2a, Ifitm6, Ifne, Igfbp2, Igfbp3, Il1a, Il1b, Il1r2, Il24, Il31ra, Il33, Il4i1, Inmt, Irf7,
Isg15, Itga3, Itga9, Jaml, Junb, Kcnk2, Klk1, Klk1b21, Klk1b24, Klk1b26, Klk1b27, Klk1b4, Klk1b5, Klk1b8, Kng1, Kng2, Kprp, Krt13, Krt14, Krt16, Krt17, Krt20, Krt5, Krt6b, Krt7,
Krt84, Krtdap, Lad1, Lama1, Lce3b, Lce3c, Lce3f, Lcn2, Lgals3bp, Lgals7, LOC102632303, Lpin3, Lrat, Lrg1, Lrrc15, Ltf, Ly6a, Ly6d, Ly6e, Ly6g6c, Ly96, Lypd3, Manbal, Map1lc3a, Mfsd6l,
Misp, Mkrn2os, Mlana, Mlip, Mmp10, Mmp11, Mmp7, Mogat2, Moxd1, Ms4a6d, Mtcl1, Muc13, Muc20, Muc4, Mup2, Mustn1, Myo7a, Napsa, Nccrp1, Nfkbiz, Nmb, Notum, Noxo1, Nppa, Nupr1,
Oas2, Obp2a, Olfm1, Omp, P4ha3, Padi1, Padi2, Padi4, Paox, Pdrg1, Pglyrp1, Picalm, Pigr, Pinlyp, Pkd2l1, Pkp1, Pla2g2e, Plaur, Plekhb1, Plet1, Ppbp, Prap1, Prl8a2, Prss22, Prss28,
Prss29, Prtn3, Prxl2a, Psca, Psmd8, Rasa4, Rdh12, Rem2, Ret, Rgs1, Rnase1, Rnase2a, Rnd3, Rpl3l, Rptn, S100a8, S100a9, Saa3, Scnn1b, Sdcbp2, Sectm1b, Serinc2, Serpina1a, Serpina1b, Serpina1d,
Serpina1e, Serpina3g, Serpinb11, Serpinb2, Sftpd, Sgms2, Spp1, Sgpp2, Sgsm1, Siglec1, Slc15a3, Mup1, Slc26a4, Slc27a2, Slc34a2, Slc37a1, Slc5a9, Slco4a1, Slfn1, Slpi, Smpd3, Snhg11, Xdh, Sowahb, Sox4,
Spink8, Spint1, Sprr1b, Sprr2b, Sprr2d, Srd5a1, St3gal5, Steap1, Steap2, Stfa1, Sting1, Syngr1, Me1, Tcn2, Tdrd12, Tgif1, Thap4, Thbs1, Thbs2, Tlr2, Tlr5, Tlr7, Tm4sf5, Tmem178, Tmem181a,
Tmem213, Tmem40, Tmem82, Tmod1, Tmprss13, Tmprss4, Tnfaip2, Tnfaip3, Tnfrsf12a, Trem2, Trim15, Trim30a, Trpv4, Trpv6, Tspan33, Tspan8, Ttc27, Tyrobp, Uap1, Uap1l1, Ube3d, Ugt1a7c, Umod, Uox, Upk3bl,
Urah, Usp18, Wdr46, Wfdc10, Wfdc12, Wfdc18, Wif1, Wnt4, Wnt7b

Down-regulated or lower (216):
1700123O20Rik, 2310061G22Rik, 2700046A07Rik, 6720427H10Rik, A030011A13Rik, Aard, Abca8a, Ackr2, Adamts19, Adamts7, Adgrd1, Adgrl1, Ajap1, Amhr2, Angptl7, Anpep, Aox3, Apcdd1, Ar, Arsj, Atp1a2, Atp8a1, Aurkb, B130024G19Rik, Barx2,
Bcl2l15, Birc5, Bmp3, Bora, Bpifb5, C130023A14Rik, Catsperz, Cbr2, Cbs, Ccnb1, Ccng2, Cd209f, Cd248, Cd34, Cdc20, Cdca3, Cdca8, Cdkn3, Cldn2, Col14a1, Col15a1, Col16a1, Col18a1, Col1a2, Col3a1,
Col5a1, Col6a4, Col7a1, Cpne4, Crabp1, Crtap, Csrnp1, Cxcl15, Cygb, Cyp2f2, D4Ertd681e, Dapk2, Dnaaf10, Dnmt3l, Enox1, Esrp1, Etv5, Fah, Fam131b, Fam181b, Fancc, Fcsk, Fgf10, Flrt1, Flrt2,
Flvcr2, Fmo1, Fxyd4, Galm, Gamt, Gap43, Gchfr, Gcnt3, Gdf10, Gkn3, Glb1l2, Gm16485, Gm266, Gna14, Gper1, Gsta4, Gstm2, Gzmd, H2ac10, H2ac11, H2ac12, H2ac15, H2ac22, H2ac7, Has2,
Hdc, Hhip, HIST1H2AP, Hjurp, Hmgb2, Hsd11b2, Igfbp4, Il17rb, Iqgap3, Iqsec3, Itprid1, Jph4, Kif18b, Kif20b, Kif22, Kif2c, Kif4, Kifc1, Klre1, Lipa, Lpar3, Lrp2, Lypd2, Fez1, Magix,
Mest, Mfap4, Mis18bp1, Myl3, Nalf1, Ncaph, Negr1, Nid1, Nipsnap1, Nkg7, Nos1, Notch3, Ntn3, Osbpl6, Osr1, Mia, Ovgp1, P2ry14, Pabpc4l, Pappa, Pi16, Pla2g10, Plekhs1, Plk1, Pllp,
Prrt4, Psmb5, Ptch2, Radil, Ramp3, Rasgrf1, Rccd1, Reck, Rgs17, Rgs5, Rian, Rims3, Rnft2, Rorb, Rtl3, Sack1d, Sapcd2, Scara5, Scin, Scube1, Sdk1, Sec16b, Serpina3n, Sgo2a, Sh2d2a,
Ska3, Slc1a3, Slc25a48, Slc26a7, Slc38a5, Slc51a, Slc5a11, Slc6a12, Slc6a13, Slc6a2, Slc7a8, Smim41, Sod3, Spc25, Sphkap, Spring1, Srd5a2, Stard9, Supt16, Syt4, Tcaf2, Tceal5, Tet1, Tgif2, Thbs3,
Thrsp, Tnnc2, Tnni2, Tppp, Tppp3, Tpx2, Tro, Vit, Vstm2a, Wfdc1, Wfdc3, Wnt16, Wnt5a, Xcl1, Zbtb20, Zng1

Study: GSE48131
